Gene set: Olanzapine_Hs 766T
Species: Homo sapiens
Database: Harmonizome dataset Tahoe Therapeutics Tahoe 100M Perturbation Atlas
Description: Olanzapine perturbation in Hs 766T cell line (Tahoe Therapeutics)
Set type: drug perturbation
Association: gene-drug perturbation associations by differential expression of gene following drug perturbation
Measurement: gene expression by RNA-seq

Increased expression (100):
- FLNB (filamin B)
- PALM2AKAP2 (PALM2 and AKAP2 fusion)
- PLEC (plectin)
- MYH9 (myosin heavy chain 9)
- LMO7 (LIM domain 7)
- MACF1 (microtubule actin crosslinking factor 1)
- INTS6 (integrator complex subunit 6)
- SMAD3 (SMAD family member 3)
- VCL (vinculin)
- FLNA (filamin A)
- BCAR3 (BCAR3 adaptor protein, NSP family member)
- HIVEP2 (HIVEP zinc finger 2)
- PHLDB2 (pleckstrin homology like domain family B member 2)
- LAMC2 (laminin subunit gamma 2)
- RASAL2 (RAS protein activator like 2)
- AMOTL1 (angiomotin like 1)
- PDLIM5 (PDZ and LIM domain 5)
- MPRIP (myosin phosphatase Rho interacting protein)
- LAMC1 (laminin subunit gamma 1)
- SEPTIN9 (septin 9)
- ZSWIM6 (zinc finger SWIM-type containing 6)
- PRELID2 (PRELI domain containing 2)
- PPP1R15A (protein phosphatase 1 regulatory subunit 15A)
- BLCAP (BLCAP apoptosis inducing factor)
- DLGAP4 (DLG associated protein 4)
- MICAL2 (microtubule associated monooxygenase, calponin and LIM domain containing 2)
- DSCAM (DS cell adhesion molecule)
- EFNB2 (ephrin B2)
- CRIM1 (cysteine rich transmembrane BMP regulator 1)
- TBC1D8 (TBC1 domain family member 8)
- CAPRIN2 (caprin family member 2)
- EHBP1L1 (EH domain binding protein 1 like 1)
- AHNAK2 (AHNAK nucleoprotein 2)
- CTBP2 (C-terminal binding protein 2)
- AKAP13 (A-kinase anchoring protein 13)
- SLC12A6 (solute carrier family 12 member 6)
- SLC45A4 (solute carrier family 45 member 4)
- CLIC4 (CLIC family member 4)
- MSN (moesin)
- TRIO (trio Rho guanine nucleotide exchange factor)
- ZMIZ1 (zinc finger MIZ-type containing 1)
- FN1 (fibronectin 1)
- ATP2B4 (ATPase plasma membrane Ca2+ transporting 4)
- MEGF6 (multiple EGF like domains 6)
- MBNL1 (muscleblind like splicing regulator 1)
- MCL1 (MCL1 apoptosis regulator, BCL2 family member)
- NAB1 (NGFI-A binding protein 1)
- ARHGAP23 (Rho GTPase activating protein 23)
- PLXNA2 (plexin A2)
- ACTN1 (actinin alpha 1)
- CEP250 (centrosomal protein 250)
- DST (dystonin)
- FNDC3B (fibronectin type III domain containing 3B)
- EFNA5 (ephrin A5)
- SPTAN1 (spectrin alpha, non-erythrocytic 1)
- ASAP2 (ArfGAP with SH3 domain, ankyrin repeat and PH domain 2)
- RALY (RALY heterogeneous nuclear ribonucleoprotein)
- DDAH1 (dimethylarginine dimethylaminohydrolase 1)
- HIVEP1 (HIVEP zinc finger 1)
- ABL2 (ABL proto-oncogene 2, non-receptor tyrosine kinase)
- PICALM (phosphatidylinositol binding clathrin assembly protein)
- ARGLU1 (arginine and glutamate rich 1)
- EXT1 (exostosin glycosyltransferase 1)
- ASPH (aspartate beta-hydroxylase)
- DIAPH1 (diaphanous related formin 1)
- RCOR1 (REST corepressor 1)
- HSPA8 (heat shock protein family A (Hsp70) member 8)
- GRB10 (growth factor receptor bound protein 10)
- ACTN4 (actinin alpha 4)
- EGFR (epidermal growth factor receptor)
- ZC3HAV1 (zinc finger CCCH-type containing, antiviral 1)
- BCL2L1 (BCL2 like 1)
- NDE1 (nudE neurodevelopment protein 1)
- SLCO1B3-SLCO1B7 (SLCO1B3-SLCO1B7 readthrough)
- ANO6 (anoctamin 6)
- SOX13 (SRY-box transcription factor 13)
- GPR176 (G protein-coupled receptor 176)
- HNRNPA2B1 (heterogeneous nuclear ribonucleoprotein A2/B1)
- TJP1 (tight junction protein 1)
- DOCK5 (dedicator of cytokinesis 5)
- ST3GAL6 (ST3 beta-galactoside alpha-2,3-sialyltransferase 6)
- ZNF75D (zinc finger protein 75D)
- KRT6A (keratin 6A)
- DDX3X (DEAD-box helicase 3 X-linked)
- EHBP1 (EH domain binding protein 1)
- PODXL (podocalyxin like)
- LARP4B (La ribonucleoprotein 4B)
- NCOA3 (nuclear receptor coactivator 3)
- PITPNC1 (phosphatidylinositol transfer protein cytoplasmic 1)
- SEMA4A (semaphorin 4A)
- RABGEF1 (RAB guanine nucleotide exchange factor 1)
- SLC35H1 (solute carrier family 35 member H1)
- PHLDB1 (pleckstrin homology like domain family B member 1)
- ANKRD33B (ankyrin repeat domain 33B)
- NTSR1 (neurotensin receptor 1)
- ASXL1 (ASXL transcriptional regulator 1)
- KLF4 (KLF transcription factor 4)
- GAREM1 (GRB2 associated regulator of MAPK1 subtype 1)
- MTAP (methylthioadenosine phosphorylase)
- OGDH (oxoglutarate dehydrogenase)

Decreased expression (100):
- GAPDH (glyceraldehyde-3-phosphate dehydrogenase)
- TIMP3 (TIMP metallopeptidase inhibitor 3)
- RPS6 (ribosomal protein S6)
- RPS21 (ribosomal protein S21)
- NDRG1 (N-myc downstream regulated 1)
- RPS8 (ribosomal protein S8)
- PTMA (prothymosin alpha)
- POTEF (POTE ankyrin domain family member F)
- B2M (beta-2-microglobulin)
- IL1RAPL1 (interleukin 1 receptor accessory protein like 1)
- S100A10 (S100 calcium binding protein A10)
- MEF2A (myocyte enhancer factor 2A)
- RPS13 (ribosomal protein S13)
- TMSB4X (thymosin beta 4 X-linked)
- CAV1 (caveolin 1)
- RPL35A (ribosomal protein L35a)
- RPLP1 (ribosomal protein lateral stalk subunit P1)
- RPLP2 (ribosomal protein lateral stalk subunit P2)
- TMSB10 (thymosin beta 10)
- MT2A (metallothionein 2A)
- HSP90B1 (heat shock protein 90 beta family member 1)
- SULF1 (sulfatase 1)
- IFITM3 (interferon induced transmembrane protein 3)
- CLU (clusterin)
- CD55 (CD55 molecule (Cromer blood group))
- GNAS (GNAS complex locus)
- S100A9 (S100 calcium binding protein A9)
- NAMPT (nicotinamide phosphoribosyltransferase)
- PPDPF (pancreatic progenitor cell differentiation and proliferation factor)
- RPS19 (ribosomal protein S19)
- RICTOR (RPTOR independent companion of MTOR complex 2)
- GOLGA4 (golgin A4)
- ERC2 (ELKS/RAB6-interacting/CAST family member 2)
- ERO1A (endoplasmic reticulum oxidoreductase 1 alpha)
- RPL34 (ribosomal protein L34)
- FTL (ferritin light chain)
- MTSS1 (MTSS I-BAR domain containing 1)
- RPL8 (ribosomal protein L8)
- IGF2 (insulin like growth factor 2)
- ENO1 (enolase 1)
- ZMYND8 (zinc finger MYND-type containing 8)
- RPL37 (ribosomal protein L37)
- RPS25 (ribosomal protein S25)
- IFITM1 (interferon induced transmembrane protein 1)
- S100A6 (S100 calcium binding protein A6)
- CD44 (CD44 molecule (IN blood group))
- SH3BGRL3 (SH3 domain binding glutamate rich protein like 3)
- LOC112694756 (uncharaterized LOC112694756)
- HLA-B (major histocompatibility complex, class I, B)
- S100A11 (S100 calcium binding protein A11)
- DSTN (destrin, actin depolymerizing factor)
- PRRC2C (proline rich coiled-coil 2C)
- FTH1 (ferritin heavy chain 1)
- RPL11 (ribosomal protein L11)
- NUCKS1 (nuclear casein kinase and cyclin dependent kinase substrate 1)
- ITGA6 (integrin subunit alpha 6)
- SCD (stearoyl-CoA desaturase)
- DDX60L (DExD/H-box 60 like)
- ABI3BP (ABI family member 3 binding protein)
- PGK1 (phosphoglycerate kinase 1)
- RPL5 (ribosomal protein L5)
- PDIA3 (protein disulfide isomerase family A member 3)
- IFI27 (interferon alpha inducible protein 27)
- RPL12 (ribosomal protein L12)
- P4HA1 (prolyl 4-hydroxylase subunit alpha 1)
- RPL23 (ribosomal protein L23)
- HSP90AA1 (heat shock protein 90 alpha family class A member 1)
- RPS23 (ribosomal protein S23)
- MDK (midkine)
- KTN1 (kinectin 1)
- TPT1 (tumor protein, translationally-controlled 1)
- KMT2E (lysine methyltransferase 2E (inactive))
- RPS14 (ribosomal protein S14)
- RPL30 (ribosomal protein L30)
- RPS29 (ribosomal protein S29)
- N4BP2L2 (NEDD4 binding protein 2 like 2)
- LY6E (lymphocyte antigen 6 family member E)
- RPL36 (ribosomal protein L36)
- CD99 (CD99 molecule (Xg blood group))
- S100A2 (S100 calcium binding protein A2)
- ITCH (itchy E3 ubiquitin protein ligase)
- PFN1 (profilin 1)
- RPL31 (ribosomal protein L31)
- ARID4B (AT-rich interaction domain 4B)
- MRPS6 (mitochondrial ribosomal protein S6)
- RPL27A (ribosomal protein L27a)
- IFI6 (interferon alpha inducible protein 6)
- YWHAB (tyrosine 3-monooxygenase/tryptophan 5-monooxygenase activation protein beta)
- RPS27 (ribosomal protein S27)
- MARCKS (myristoylated alanine rich protein kinase C substrate)
- RPS3 (ribosomal protein S3)
- RPLP0 (ribosomal protein lateral stalk subunit P0)
- CSTB (cystatin B)
- RPL35 (ribosomal protein L35)
- LGR4 (leucine rich repeat containing G protein-coupled receptor 4)
- TPM4 (tropomyosin 4)
- RPL28 (ribosomal protein L28)
- RPL37A (ribosomal protein L37a)
- RPS24 (ribosomal protein S24)
- FOSL1 (FOS like 1, AP-1 transcription factor subunit)
